CPC014 HA1E 6H-BRD-K64857848-10.0
Homo sapiens, Enrichr library LINCS L1000 Chem Pert

Set type: genes differentially expressed after treatment with a drug or compound
Resource: https://clue.io/

Up-regulated or higher (100):
DIPK1A, MTERF3, CDC14A, CLTA, ITCH, CIZ1, AK2, CMPK1, MEIS3P1, PSMG1, KCNN4, AFF1, GRM8, PLXND1, RAD50, ARHGAP28, PROM1, OSM, GPR31, NRF1, ANKRD10, C5, CTRB2, CCNC, CA12,
CLASP2, NR0B2, GOLGA1, NOTCH1, ZSWIM8, TMEM97, CLEC4A, IL16, NOX4, PRKCI, CALU, PRKCQ, VWA7, C2CD2L, ELP4, MAP2K2, APMAP, CCR9, DYRK2, CAPN10, NR0B1, CHML, APOE, INE1, AHCYL2,
EPOR, CTNNA1, CCKBR, CDC14B, CDH1, EI24, RRN3, INHBE, HEMK1, NBR1, FRS2, NAXD, KCNJ12, NR4A3, AP1S1, ATOSB, DPF2, C6orf62, COPS8, SYNRG, COX7C, PTPRF, DNAJC6, ENPP1, QTGAL,
DSG2, BAIAP2, HLA-DRA, EIF2D, GNB1L, ANKRA2, CACNA1B, AURKA, MTMR7, MIS18A, CPNE3, NPHS1, FAM234B, NOS3, ARF3, LOC644450, GPR161, CCND2, JMJD7, TMEM230, COPS7B, NCR3, MT1G, LAP3, PAGR1

Down-regulated or lower (60):
AASDHPPT, ABCC6, ABCC8, AKIRIN2-AS1, AKR1A1, ALMS1, AMMECR1, AP3D1, APBB2, ARHGAP26, ARHGAP33, ARID5B, ATP2A3, B3GALT1, BPHL, BRD4, CAPN1, CCL5, CD3E, CD52, CHD7, CYP1A1, DMAC2L, DTNA, EHMT1,
EIF2S2, EIF3M, FAM50A, FGA, FUBP1, GABRR2, GAPDH, GCAT, GGA1, HAVCR1, HBB, JADE2, KDM3A, LINC01565, LYRM1, MTCL1, NALF2, NUS1P3, PCM1, PHKG2, PPP2R3C, PTPN1, QKI, RBM6, RECK,
RFX5, RPA3, RTN2, SH3BP5, TBC1D31, TIAM1, TOP2A, TSKU, YRDC, ZNF148
